Organism: Homo sapiens
Source: Harmonizome dataset LINCS L1000 CMAP Signatures of Differentially Expressed Genes for Small Molecules
Set type: small molecule perturbation
Association: gene-small molecule associations by differential expression of gene following small molecule perturbation
Measurement: gene expression by L1000 assay

Increased expression (51):
- 1060P11.3
- ACSL3 (acyl-CoA synthetase long chain family member 3)
- AHNAK2 (AHNAK nucleoprotein 2)
- ALCAM (activated leukocyte cell adhesion molecule)
- ARMCX1 (armadillo repeat containing X-linked 1)
- BTG2 (BTG anti-proliferation factor 2)
- CCNG2 (cyclin G2)
- CD40 (CD40 molecule)
- CDKN1A (cyclin dependent kinase inhibitor 1A)
- CDKN2A (cyclin dependent kinase inhibitor 2A)
- COL15A1 (collagen type XV alpha 1 chain)
- CPE (carboxypeptidase E)
- DDIT4 (DNA damage inducible transcript 4)
- DEPP1 (DEPP autophagy regulator 1)
- DHCR24 (24-dehydrocholesterol reductase)
- DUSP4 (dual specificity phosphatase 4)
- DUSP5 (dual specificity phosphatase 5)
- FADS1 (fatty acid desaturase 1)
- FASN (fatty acid synthase)
- FDPS (farnesyl diphosphate synthase)
- FST (follistatin)
- GDF15 (growth differentiation factor 15)
- GLUL (glutamate-ammonia ligase)
- H2BC5 (H2B clustered histone 5)
- HMGCR (3-hydroxy-3-methylglutaryl-CoA reductase)
- HMGCS1 (3-hydroxy-3-methylglutaryl-CoA synthase 1)
- IDI1 (isopentenyl-diphosphate delta isomerase 1)
- IGFBP7 (insulin like growth factor binding protein 7)
- INHBB (inhibin subunit beta B)
- INSIG1 (insulin induced gene 1)
- IRS2 (insulin receptor substrate 2)
- KRT23 (keratin 23)
- LDLR (low density lipoprotein receptor)
- LTB (lymphotoxin beta)
- MMP7 (matrix metallopeptidase 7)
- MSMO1 (methylsterol monooxygenase 1)
- MVP (major vault protein)
- NSDHL (NAD(P) dependent 3-beta-hydroxysteroid dehydrogenase NSDHL)
- PYCARD (PYD and CARD domain containing)
- SC5D (sterol-C5-desaturase)
- SCD (stearoyl-CoA desaturase)
- SCGB1D2 (secretoglobin family 1D member 2)
- SCGB2A1 (secretoglobin family 2A member 1)
- SCGB2A2 (secretoglobin family 2A member 2)
- SLC2A6 (solute carrier family 2 member 6)
- SQLE (squalene epoxidase)
- TBC1D9 (TBC1 domain family member 9)
- THBS2 (thrombospondin 2)
- TM7SF2 (transmembrane 7 superfamily member 2)
- TPM2 (tropomyosin 2)
- UCP2 (uncoupling protein 2)

Decreased expression (7):
MRPS2, ELANE, ECPAS, TRH, PMP22, COL2A1, ANP32B

Gene set: BRD-K73290745_-666_MCF7_24.0_h_10.0_um
